Organism: Homo sapiens
Source: Harmonizome dataset LINCS L1000 CMAP Signatures of Differentially Expressed Genes for Small Molecules
Set type: small molecule perturbation
Association: gene-small molecule associations by differential expression of gene following small molecule perturbation
Measurement: gene expression by L1000 assay

Increased expression (132):
1060P11.3, ACKR3, ADCY9, ADIRF, ADM, AHNAK2, ALDOC, ALOX5AP, ANGPTL2, APLP2, ARHGEF18, ARMCX1, ARNT2, ASPN, ATF3, ATP10D, BAG3, BEX4, BHMT2, BLNK, BSG, C1QA, CADM1, CCL5, CCN2,
CCNG2, CD24, CDH1, CDKN1A, CITED2, CLDN10, CLIC5, CLU, COL11A1, COXFA4L2, CPE, CRABP2, CRYAB, CTSA, CXCR4, CYB5R1, DMPK, ECM1, EPHX1, EZR, FHL1, FLNA, GAA, GADD45A, GAS1,
GATM, GM2A, GOLGA8H, GPR137B, GPX3, GRN, GSN, GUSBP3, H1-2, H2AC6, H2BC12, H2BC12L, H2BC21, H2BC4, H2BC5, H2BC6, H2BC7, H2BC8, H2BC9, H3C10, H4C8, HIP1, HLA-A, HLA-B, HLA-C,
HMGN5, HOOK2, HSPA1A, IDS, IFI27, IFI6, ISG15, LAMP1, LAMP2, LGALS1, LGMN, LINC00342, LSR, LST1, MAN1A1, MFAP5, MICB, MS4A4A, NOX4, OSBPL10, PAN2, PDZD2, PEG10, PIK3R3, PLA2G4A,
PLAU, PLCG2, PLVAP, PLXNB2, PMAIP1, PPL, PRUNE2, PSENEN, PTTG1IP, RIOK3, SAT1, SDC3, SERPINI1, SLC2A5, SLC6A8, SMAD3, SNN, SOWAHC, SOX9, SST, THBS1, THY1, TIMP3, TMED2, TMEM59,
TPD52, TPP1, TPST2, TSPAN12, TUBA4A, TUFT1, ZNF91

Decreased expression (106):
- NUCKS1 (nuclear casein kinase and cyclin dependent kinase substrate 1)
- IGL (immunoglobulin lambda locus)
- IGKV3-20 (immunoglobulin kappa variable 3-20)
- PACSIN3 (protein kinase C and casein kinase substrate in neurons 3)
- PUS7 (pseudouridine synthase 7)
- TFPI (tissue factor pathway inhibitor)
- CXCL2 (C-X-C motif chemokine ligand 2)
- PSD3 (pleckstrin and Sec7 domain containing 3)
- SFTPB (surfactant protein B)
- SERINC5 (serine incorporator 5)
- SRM (spermidine synthase)
- SEMA3C (semaphorin 3C)
- DIMT1 (DIM1 rRNA methyltransferase and ribosome maturation factor)
- ALDH1A1 (aldehyde dehydrogenase 1 family member A1)
- TNFAIP3 (TNF alpha induced protein 3)
- FADS1 (fatty acid desaturase 1)
- IARS1 (isoleucyl-tRNA synthetase 1)
- IGHD (immunoglobulin heavy constant delta)
- IGLJ3 (immunoglobulin lambda joining 3)
- CPS1 (carbamoyl-phosphate synthase 1)
- IGHM (immunoglobulin heavy constant mu)
- AKR1C2 (aldo-keto reductase family 1 member C2)
- TSPAN8 (tetraspanin 8)
- IGFBP1 (insulin like growth factor binding protein 1)
- CXCL3 (C-X-C motif chemokine ligand 3)
- TARBP1 (tRNA guanosine 2 -O-methyltransferase TARBP1)
- IGFBP3 (insulin like growth factor binding protein 3)
- MRPS35 (mitochondrial ribosomal protein S35)
- ENC1 (ectodermal-neural cortex 1)
- TSEN2 (tRNA splicing endonuclease subunit 2)
- ALDH1A2 (aldehyde dehydrogenase 1 family member A2)
- LAPTM4B (lysosomal protein transmembrane 4 beta)
- CCL21 (C-C motif chemokine ligand 21)
- ANXA1 (annexin A1)
- NFKBIA (NFKB inhibitor alpha)
- CXCL8 (C-X-C motif chemokine ligand 8)
- TFF1 (trefoil factor 1)
- ABCC4 (ATP binding cassette subfamily C member 4 (PEL blood group))
- SPDEF (SAM pointed domain containing ETS transcription factor)
- RIOX2 (ribosomal oxygenase 2)
- JCHAIN (joining chain of multimeric IgA and IgM)
- DLK1 (delta like non-canonical Notch ligand 1)
- PLBD1 (phospholipase B domain containing 1)
- POLE2 (DNA polymerase epsilon 2, accessory subunit)
- TGFBR2 (transforming growth factor beta receptor 2)
- MRPL19 (mitochondrial ribosomal protein L19)
- HAS2 (hyaluronan synthase 2)
- CDC45 (cell division cycle 45)
- MAGEA3 (MAGE family member A3)
- PIK3R1 (phosphoinositide-3-kinase regulatory subunit 1)
- IGKV1-5 (immunoglobulin kappa variable 1-5)
- CSE1L (chromosome segregation 1 like)
- CCDC86 (coiled-coil domain containing 86)
- SOX4 (SRY-box transcription factor 4)
- STEAP1 (STEAP family member 1)
- MFHAS1 (multifunctional ROCO family signaling regulator 1)
- NAP1L1 (nucleosome assembly protein 1 like 1)
- SLPI (secretory leukocyte peptidase inhibitor)
- TUBB (tubulin beta class I)
- IGHMBP2 (immunoglobulin mu DNA binding protein 2)
- AKR1C1 (aldo-keto reductase family 1 member C1)
- ICAM2 (intercellular adhesion molecule 2)
- FASN (fatty acid synthase)
- KPNB1 (karyopherin subunit beta 1)
- IGKC (immunoglobulin kappa constant)
- LCN2 (lipocalin 2)
- AARS1 (alanyl-tRNA synthetase 1)
- TFPI2 (tissue factor pathway inhibitor 2)
- AGR2 (anterior gradient 2, protein disulphide isomerase family member)
- DDIT4 (DNA damage inducible transcript 4)
- MYC (MYC proto-oncogene, bHLH transcription factor)
- MRPL12 (mitochondrial ribosomal protein L12)
- IGLV3-19 (immunoglobulin lambda variable 3-19)
- C7 (complement C7)
- IGLL3P (immunoglobulin lambda like polypeptide 3, pseudogene)
- TBC1D4 (TBC1 domain family member 4)
- VAV3 (vav guanine nucleotide exchange factor 3)
- TIMELESS (timeless circadian regulator)
- HMGA1 (high mobility group AT-hook 1)
- DDX10 (DEAD-box helicase 10)
- ANP32B (acidic nuclear phosphoprotein 32 family member B)
- NR2F2 (nuclear receptor subfamily 2 group F member 2)
- TIMM9 (translocase of inner mitochondrial membrane 9)
- MCM3 (minichromosome maintenance complex component 3)
- TEX10 (testis expressed 10)
- SVIL (supervillin)
- MAGEA12 (MAGE family member A12)
- C2CD5 (C2 calcium dependent domain containing 5)
- SYNCRIP (synaptotagmin binding cytoplasmic RNA interacting protein)
- GUCY1A1 (guanylate cyclase 1 soluble subunit alpha 1)
- SLC11A2 (solute carrier family 11 member 2)
- IGLV2-23 (immunoglobulin lambda variable 2-23)
- BLMH (bleomycin hydrolase)
- PYCR1 (pyrroline-5-carboxylate reductase 1)
- CNOT7 (CCR4-NOT transcription complex subunit 7)
- COL4A5 (collagen type IV alpha 5 chain)
- MAGEA6 (MAGE family member A6)
- CCL19 (C-C motif chemokine ligand 19)
- EMG1 (EMG1 N1-specific pseudouridine methyltransferase)
- ID1 (inhibitor of DNA binding 1)
- COX11 (cytochrome c oxidase copper chaperone COX11)
- SFTPA2 (surfactant protein A2)
- UCK2 (uridine-cytidine kinase 2)
- HSPA8 (heat shock protein family A (Hsp70) member 8)
- MYH10 (myosin heavy chain 10)
- C4BPA (complement component 4 binding protein alpha)

Gene set: BRD-A13122391_16-HYDROXYTRIPTOLIDE_HCC515_24.0_h_0.08_um
